BRD-K25165359
Homo sapiens, Harmonizome dataset LINCS L1000 CMAP Chemical Perturbation Consensus Signatures

Set type: small molecule perturbation
Association: gene-small molecule associations by differential expression of gene following small molecule perturbation
Measurement: gene expression by L1000 assay

Increased expression (184):
PAAF1, ARHGAP1, ARHGAP15, CCN3, PSMB9, CD86, PUDP, MAN2B2, CD53, C3, HLA-DRA, CDH6, CLDN10, MSRB2, MFF, TESMIN, ABCC4, TTC27, ACOX3, RARRES2, HCLS1, POLA1, P2RY14, PLN, HLA-DRB1,
CRYZL1, MALT1, GPR65, SORD, TEX11, PIP4K2A, LETM1, PLEK, CDC16, DHX57, ALPK3, TSPAN12, TMEM258, OGFRL1, SLC25A23, NEK4, MYOT, FBXO40, TMLHE, GRSF1, TRMT1L, PSME1, RRAS, CD48, MAPRE1,
PCTP, H2AJ, AOC4P, NXPE3, MYCL, JADE3, ERAP2, SAXO6, SEC61A2, PFDN1, ST20, DERA, ARAP2, EGOT, METTL2B, CARD8, TLR3, BMP2K, MYL5, SPATA7, PTER, ALG8, TLR7, ADAMTSL3, QDPR,
RTP4, BANK1, RAB20, AMOT, SMARCAL1, LXN, QTMAN, SOHLH2, SATB2, CSTPP1, APOO, COMMD9, MRPL40, CFAP70, MRPL44, CTSS, POLR2G, CPLX2, C9orf40, NME5, SETD3, CDH3, CNPPD1, EPOR, POP5,
DET1, COA3, RAB38, VWA5A, SNRPD2, NUDT6, PRSS23, MBD5, ZC3H4, CD1C, ST6GALNAC2, LHFPL6, COX15, MTERF1, VRK2, TECPR2, SLCO2A1, ASAH1, MPP1, KLHL9, EPM2A, SLC48A1, SIRT5, MYF6, MYH6,
LARS2, RBM6, SERPINB1, TAX1BP3, PRUNE2, SLF2, KCNMB4, RPP30, HOXA11, C3orf18, MYL9, ENTPD1, PSMD14, BABAM2, GEMIN7, RUNDC3B, SCUBE2, CYBA, PTGS1, ALDH3A2, SEC11A, CYP7B1, NIBAN1, TMEM242, GLT8D1,
FAM174B, TTC13, PRDX2, OCA2, PNPLA4, GZMB, MMP7, PIK3CG, PTPRN2, COPS2, FHOD3, TBCE, RABEPK, NDUFAF1, ASPN, TNFSF12, HSP90B2P, PHF11, HLA-A, ZFP64, ZBTB10, GUCY1A2, CAPN3, MYOD1, WASHC3,
GZMA, NPRL2, STAU2, JAM3, PLEKHA5, PLGRKT, CD74, CASP1, ZNF304

Decreased expression (244):
PEPD, CABIN1, CLASRP, MAPK8IP3, ENG, LPAR2, CDON, GCKR, TRAF4, LTB4R, ADAM15, HAPLN1, COL11A2, TNK2, GCGR, OR10J1, OGDH, FOXI1, RGS17, PTK2B, TFF2, SLC6A20, LCAT, ITGA10, DPY19L1,
ZFP36, UBQLN4, PKD1, SUPT6H, BAIAP2L2, LSG1, KIRREL1, ACAN, TM4SF4, GSTZ1, GFOD2, MAP1S, TNFAIP1, SMOX, EPHB4, ARSJ, ARHGEF11, SPHK1, RDH16, SMARCB1, RPS6KA6, TRABD, SMAD5-AS1, DUSP2, SH2B1,
EPHB1, SUPT5H, SPI1, CAV2, ILKAP, CLDN18, PLXNB3, DCAF15, RALGDS, TESK1, WLS, GMIP, DLST, VASH2, GTF2H2B, CBX4, ALAS1, EMILIN1, RNF24, ZNF778, AHDC1, LMNA, COL9A1, GRK2, NPFFR1,
SGSM3, KDM6B, GRB14, RHBG, ZNF654, KMT2B, PRKCE, LSM14B, F12, SLC36A1, STEAP3, ZNF146, SS18L1, TGFB1, MCL1, RHOT2, ATP6V0A4, GNG13, NBEAL2, ITGA5, CLCN7, CAPN15, FHOD1, CHAT, PIK3R2,
PCDH9, CHRM4, SH2B2, SLCO1B3, MAP3K11, GRAMD1B, TIMP4, KRT35, CETP, ZNF701, PTGS2, KCTD15, INTS15, CLDN14, ZXDC, HK3, SUN1, FUS, ARID5A, BMP10, FBXW7, ST3GAL1, CALB1, SLC16A10, POU5F1P3,
THRB, RAD54L2, EIF2B5, CCDC177, BMX, PAX7, BSDC1, CRYBA4, ATP6V0C, ZYX, BAZ1A, DDX51, NRXN3, RASL10A, MROH7, FCN2, OR7A17, SF3B4, SBNO2, DGKZ, ZNF721, DRC4, KPNA1, CSNK1D, MYO9B,
ZNF573, MTTP, OR3A1, TFAP2B, ZNF281, EGR1, EPS8L3, MMP15, PROX1, ABCB8, RGS6, PRCC, ANG, MUC6, SLC25A22, DNMT3L, PODNL1, PLK3, BET1L, GRIN2C, BRD4, XRCC2, FCN3, POLR1B, EGR3,
F5, NXPH4, R3HDM4, TMEM259, TSPAN5, SLC22A1, GABBR2, HERC2P3, RGS3, CLCNKB, SLC17A7, ATOSB, KRT85, DMRT1, PEX2, ISG20L2, VAC14, SGTA, TREML2, NPC1L1, SEMA6D, INTS1, PRRC2A, AUP1, TAS2R3,
ANK3, DPYSL2, SLC30A3, IFNA21, GS1-600G8.3, SLC29A1, PRR11, CDH17, HYAL1, ASS1, PCDHGA3, POLR2J4, CD44, SEC24D, ZNF611, KDM7A, ATP8B1, GRIA1, GRIN2A, LGI2, SPATA6L, KCNN4, RANGAP1, STXBP5L, SPMAP2,
G6PD, ADCY1, OR2C1, LAMB4, TM4SF5, DUSP21, NDFIP1, TRAPPC14, IL17RC, CLSPN, SEC61A1, RFNG, MZF1, TFAP2A, CDC25B, ZNF160, C1QL1, GALNT8, HNF1A
